OSBPL11
Homo sapiens, Harmonizome dataset CM4AI KOLF21J CRISPRi Gene Perturbation Atlas

oxysterol binding protein-like 11. This gene encodes a member of the oxysterol-binding protein (OSBP) family, a group of intracellular lipid receptors. Like most members, the encoded protein contains an N-terminal pleckstrin homology domain and a highly conserved C-terminal OSBP-like sterol-binding domain. [provided by RefSeq, Jul 2008] (NCBI Entrez Gene Database, 114885)

Set type: gene perturbation
Association: gene-gene perturbation associations by differential expression of gene A following perturbation of gene B
Measurement: gene expression by RNA-seq

Increased expression (267):
CAPN14, PLEK2, CD248, IRGM, TGM2, NPIPB8, LIME1, ADAM21, CRYBA1, TBC1D22B, FAM131C, ALLC, DNAI2, ITGBL1, WEE2, PSORS1C1, NPM3, KLHL41, GJA5, BTN1A1, SPAM1, NTN5, PAX5, AVPR1B, CD300LF,
KCNRG, ZNF324B, KHDC3L, HEY1, S100A2, TMC2, TMPRSS6, COLEC10, MS4A4E, RGPD4, OR2A1, GPR52, LCN12, P2RY2, SLC5A9, FGF21, CEMP1, HEBP2, RGPD3, GJA9, HLX, KLHL35, SDR9C7, LRRTM2, CD19,
GFRA3, ASB12, RYBP, DPEP2, TOMM20L, PCDHGB3, SLC25A41, LRCH3, CIITA, MAGEA2, GNAT2, KCNJ5, OR13C3, PDZD9, PDIA2, C3orf22, TRPV6, ADAD2, CXorf65, SAXO5, DUSP2, ASPNAT, SLC2A7, IQCF1, PAPOLB,
ASB9, BDKRB1, SMTNL1, KHDC1L, C15orf62, CSAG3, MGAT4D, ZG16, REELD1, C1orf232, MDFIC2, H3-7, PLAAT2, GASK1B, GIPC3, DDC, CAPN9, MYH6, ADGRG3, GPSM1, TUBA4B, ROPN1, OR2AT4, PTP4A1, ANXA10,
C3orf80, GAPDHS, EDAR, TEX101, IRF8, CLDN2, NKX2-2, PCDHA5, NPIPB9, TLR6, GPR85, DDTL, CNTFR, GLIPR1L2, PIWIL1, RASAL3, CFAP45, PRRT4, SLAMF1, MYH13, LOC107986837, RAB44, CLEC5A, GOLGA6A, CLEC7A,
DYTN, OCM, SMIM22, NT5DC4, GNG8, SMIM17, ABHD1, SLITRK6, USP17L2, VAV1, ACTR3C, POTEE, IP6K3, PRTN3, OR11G2, MAEL, CFAP47, CATIP, PCDHGB1, WFDC8, SPINK9, SLC11A1, GCOM1, CXCR4, CLEC4C,
C2CD4D, TNR, PCDHGA3, SLC22A24, P2RX1, DNAH10, DNAH12, GRIN1, RSAD2, GFI1B, CCDC154, LAMP3, SLC38A3, KCNH3, TNFSF9, SLC17A6, EVPL, LIF, SMPD1, CDC20B, AMELX, ELL2, SLC36A2, CSNK2A3, ITGAM,
MZB1, ATOH1, TAS2R19, OR52N4, LGALS4, KLLN, HMX1, NPR3, CNR2, TGM1, ESPNL, KCNA5, KCNK16, CCDC166, GPR150, LGALS14, DUOXA1, XCR1, TSKS, TMEM52B, RP1, RAB7B, VWC2L, CHRDL2, KCNJ11,
ITPKA, TRAF3, PLEKHO2, KIRREL1, LOC124902694, ALOX12B, ADRA1A, FOXP2, RIMS2, OARD1, CPAMD8, MALT1, MAP9, PTGIS, KDM4D, DGUOK, EML6, CENPK, BRICD5, PRH1-TAS2R14, ZNF572, TMEM62, RBBP7, ME2, BRME1,
ZNF609, ENTREP1, ISY1, APOH, SH3KBP1, ASNS, B3GNT5, CEP43, RRBP1, RCAN2, RNF14, ZNF550, WDR82, TMEM41B, ACSS2, TMEM67, CCDC66, C8orf33, DNAJB2, MDC1, POMT2, MEGF10, NINJ1, FBXO10, TMEM17,
TAF4, CASKIN2, SIN3A, SLC15A3, VPS26B, RALGAPA2, GRIN2A, ZNF841, SH2D5, TRIM3, SOCS4, DUSP4, NOTCH2, TFDP1, ST3GAL5, CELF4, METTL3

Decreased expression (132):
- ZDHHC8 (zDHHC palmitoyltransferase 8)
- PPP1R1B (protein phosphatase 1 regulatory inhibitor subunit 1B)
- ABI3 (ABI family member 3)
- THY1 (Thy-1 cell surface antigen)
- ARHGDIG (Rho GDP dissociation inhibitor gamma)
- RNF220 (ring finger protein 220)
- LBHD1 (LBH domain containing 1)
- SHOX (SHOX homeobox)
- RAPSN (receptor associated protein of the synapse)
- RAB11A (RAB11A, member RAS oncogene family)
- OR13A1 (olfactory receptor family 13 subfamily A member 1)
- IRF4 (interferon regulatory factor 4)
- HSPB2 (heat shock protein family B (small) member 2)
- TRIM68 (tripartite motif containing 68)
- ITK (IL2 inducible T cell kinase)
- GPRC5D (G protein-coupled receptor class C group 5 member D)
- DNAH8 (dynein axonemal heavy chain 8)
- GPR179 (G protein-coupled receptor 179)
- DPPA3 (developmental pluripotency associated 3)
- MYCT1 (MYC target 1)
- SHCBP1L (SHC binding and spindle associated 1 like)
- PSMC1 (proteasome 26S subunit, ATPase 1)
- SGPP2 (sphingosine-1-phosphate phosphatase 2)
- GRM2 (glutamate metabotropic receptor 2)
- COL20A1 (collagen type XX alpha 1 chain)
- UPK3A (uroplakin 3A)
- PSTPIP1 (proline-serine-threonine phosphatase interacting protein 1)
- ANGPT4 (angiopoietin 4)
- IL17D (interleukin 17D)
- GOLGA6L4 (golgin A6 family like 4)
- DRC10 (dynein regulatory complex subunit 10)
- EMILIN2 (elastin microfibril interfacer 2)
- RBM20 (RNA binding motif protein 20)
- PIRT (phosphoinositide interacting regulator of transient receptor potential channels)
- WDR64 (WD repeat domain 64)
- ARSL (arylsulfatase L)
- SRCIN1 (SRC kinase signaling inhibitor 1)
- KLHDC1 (kelch domain containing 1)
- RIMOC1 (RAB7A interacting MON1-CCZ1 complex subunit 1)
- BOK (BCL2 family apoptosis regulator BOK)
- SDR42E1 (short chain dehydrogenase/reductase family 42E, member 1)
- SNAP91 (synaptosome associated protein 91)
- PEAK3 (PEAK family member 3)
- PRRT1B (proline rich transmembrane protein 1B)
- TEX12 (testis expressed 12)
- TMEM196 (transmembrane protein 196)
- ZNF704 (zinc finger protein 704)
- ZIC1 (Zic family zinc finger 1)
- PKHD1L1 (PKHD1 like 1)
- KLF4 (KLF transcription factor 4)
- RPL15 (ribosomal protein L15)
- ABTB1 (ankyrin repeat and BTB domain containing 1)
- SPARCL1 (SPARC like 1)
- NDNF (neuron derived neurotrophic factor)
- EMP3 (epithelial membrane protein 3 (MAM blood group))
- CDKL4 (cyclin dependent kinase like 4)
- FIBCD1 (fibrinogen C domain containing 1)
- NFYB (nuclear transcription factor Y subunit beta)
- CENATAC (centrosomal AT-AC splicing factor)
- NDUFA1 (NADH:ubiquinone oxidoreductase subunit A1)
- PIAS2 (protein inhibitor of activated STAT 2)
- GUCA1A (guanylate cyclase activator 1A)
- JMJD7 (jumonji domain containing 7)
- MGST3 (microsomal glutathione S-transferase 3)
- DCDC1 (doublecortin domain containing 1)
- MATK (megakaryocyte-associated tyrosine kinase)
- CD101 (CD101 molecule)
- LEPR (leptin receptor)
- BEST4 (bestrophin 4)
- THOC6 (THO complex subunit 6)
- ANAPC7 (anaphase promoting complex subunit 7)
- METTL4 (methyltransferase 4, N6-adenosine)
- LAMC3 (laminin subunit gamma 3)
- COQ5 (coenzyme Q5, methyltransferase)
- TOX2 (TOX high mobility group box family member 2)
- DRAM2 (DNA damage regulated autophagy modulator 2)
- GIPC1 (GIPC PDZ domain containing family member 1)
- ZFC3H1 (zinc finger C3H1-type containing)
- SRPRA (SRP receptor subunit alpha)
- NIT2 (nitrilase family member 2)
- ACE (angiotensin I converting enzyme)
- NGLY1 (N-glycanase 1)
- JRK (Jrk helix-turn-helix protein)
- ZHX1 (zinc fingers and homeoboxes 1)
- TRIM4 (tripartite motif containing 4)
- AAMP (angio associated migratory cell protein)
- C9orf85 (chromosome 9 open reading frame 85)
- CENPW (centromere protein W)
- OOEP (oocyte expressed protein)
- ESPL1 (extra spindle pole bodies like 1, separase)
- AP3S2 (adaptor related protein complex 3 subunit sigma 2)
- PLPP5 (phospholipid phosphatase 5)
- PLEKHF1 (pleckstrin homology and FYVE domain containing 1)
- DPYSL5 (dihydropyrimidinase like 5)
- SSR3 (signal sequence receptor subunit 3)
- LEF1 (lymphoid enhancer binding factor 1)
- NKD2 (NKD inhibitor of Wnt signaling pathway 2)
- NUCB1 (nucleobindin 1)
- IDO1 (indoleamine 2,3-dioxygenase 1)
- LPAR6 (lysophosphatidic acid receptor 6)
- SULT1A2 (sulfotransferase family 1A member 2)
- RACK1 (receptor for activated C kinase 1)
- GGA2 (golgi associated, gamma adaptin ear containing, ARF binding protein 2)
- SETD5 (SET domain containing 5)
- ZNF671 (zinc finger protein 671)
- CPEB2 (cytoplasmic polyadenylation element binding protein 2)
- TRIM41 (tripartite motif containing 41)
- TMEM160 (transmembrane protein 160)
- CST6 (cystatin E/M)
- ALKBH4 (alkB homolog 4, lysine demethylase)
- KIAA1143 (KIAA1143)
- DLD (dihydrolipoamide dehydrogenase)
- HARS2 (histidyl-tRNA synthetase 2, mitochondrial)
- CLEC2D (C-type lectin domain family 2 member D)
- AMZ2 (archaelysin family metallopeptidase 2)
- MID1 (midline 1)
- ATF7 (activating transcription factor 7)
- CDX4 (caudal type homeobox 4)
- SETD9 (SET domain containing 9)
- SPIN4 (spindlin family member 4)
- DUSP7 (dual specificity phosphatase 7)
- APOLTP (apolipoprotein lipid transfer particle homolog)
- JAG1 (jagged canonical Notch ligand 1)
- LGMN (legumain)
- LOC122455342 (testis-specific serine/proline-rich protein)
- MKKS (MKKS centrosomal shuttling protein)
- TSPYL2 (TSPY like 2)
- ZMYND8 (zinc finger MYND-type containing 8)
- LIPT1 (lipoyltransferase 1)
- FAM184B (family with sequence similarity 184 member B)
- ATM (ATM serine/threonine kinase)
- OMD (osteomodulin)
